Gene set: CRCGN017_MCF10A.WT.HP_24H:I22
Species: Homo sapiens
Database: Harmonizome dataset Carcinogenome Chemical Perturbation Carcinogenicity Signatures
Description: methyleugenol 101.98 um perturbation at 24 h in MCF10A.WT.HP (Carcinogenome)
Set type: small molecule perturbation
Association: gene-small molecule perturbation associations by differential expression of gene following small molecule perturbation
Measurement: gene expression by L1000 assay

Increased expression (13):
CXCR4, DDX42, PTGS2, FGFR4, MNAT1, ACAA1, CCDC85B, SLC38A6, FBXO11, MGAT4A, BMP6, IGFBP3, LAMP3

Decreased expression (22):
- NPDC1 (neural proliferation, differentiation and control 1)
- DERA (deoxyribose-phosphate aldolase)
- TES (testin LIM domain protein)
- ETFB (electron transfer flavoprotein subunit beta)
- KRT14 (keratin 14)
- PCCB (propionyl-CoA carboxylase subunit beta)
- ADH5 (alcohol dehydrogenase 5 (class III), chi polypeptide)
- LYPLA1 (lysophospholipase 1)
- NGRN (neugrin, neurite outgrowth associated)
- PPP2R5E (protein phosphatase 2 regulatory subunit B'epsilon)
- ARID4B (AT-rich interaction domain 4B)
- ELAC2 (elaC ribonuclease Z 2)
- WASHC4 (WASH complex subunit 4)
- UBE4A (ubiquitination factor E4A)
- ANKRD10 (ankyrin repeat domain 10)
- ATP6V1H (ATPase H+ transporting V1 subunit H)
- HS2ST1 (heparan sulfate 2-O-sulfotransferase 1)
- NBPF10 (NBPF member 10)
- TXNIP (thioredoxin interacting protein)
- EPS8 (EGFR pathway substrate 8, signaling adaptor)
- NBPF19 (NBPF member 19)
- PPP2R3C (protein phosphatase 2 regulatory subunit B''gamma)
